Organism: Homo sapiens
Source: Harmonizome dataset Tahoe Therapeutics Tahoe 100M Perturbation Atlas
Set type: drug perturbation
Association: gene-drug perturbation associations by differential expression of gene following drug perturbation
Measurement: gene expression by RNA-seq

Increased expression (100):
- AKAP12 (A-kinase anchoring protein 12)
- ITPR2 (inositol 1,4,5-trisphosphate receptor type 2)
- ERRFI1 (ERBB receptor feedback inhibitor 1)
- THSD4 (thrombospondin type 1 domain containing 4)
- GRAMD1B (GRAM domain containing 1B)
- OSMR (oncostatin M receptor)
- TANC2 (tetratricopeptide repeat, ankyrin repeat and coiled-coil containing 2)
- RAD51B (RAD51 paralog B)
- VCL (vinculin)
- USP34 (ubiquitin specific peptidase 34)
- IMMP2L (inner mitochondrial membrane peptidase subunit 2)
- EXOC4 (exocyst complex component 4)
- HMGA2 (high mobility group AT-hook 2)
- SEMA3C (semaphorin 3C)
- MTHFD1L (methylenetetrahydrofolate dehydrogenase (NADP+ dependent) 1 like)
- AFF3 (ALF transcription elongation factor 3)
- MCL1 (MCL1 apoptosis regulator, BCL2 family member)
- SMAD3 (SMAD family member 3)
- EHBP1 (EH domain binding protein 1)
- MACF1 (microtubule actin crosslinking factor 1)
- ERC1 (ELKS/RAB6-interacting/CAST family member 1)
- ITGB1 (integrin subunit beta 1)
- PITPNC1 (phosphatidylinositol transfer protein cytoplasmic 1)
- AGAP1 (ArfGAP with GTPase domain, ankyrin repeat and PH domain 1)
- GBE1 (1,4-alpha-glucan branching enzyme 1)
- TRIO (trio Rho guanine nucleotide exchange factor)
- SMURF2 (SMAD specific E3 ubiquitin protein ligase 2)
- ATXN1 (ataxin 1)
- ANO6 (anoctamin 6)
- DOCK5 (dedicator of cytokinesis 5)
- EGFR (epidermal growth factor receptor)
- FMNL2 (formin like 2)
- ZBTB20 (zinc finger and BTB domain containing 20)
- BNIP3L (BCL2 interacting protein 3 like)
- STAT1 (signal transducer and activator of transcription 1)
- PHLDB2 (pleckstrin homology like domain family B member 2)
- ICAM1 (intercellular adhesion molecule 1)
- MSN (moesin)
- RIMS2 (regulating synaptic membrane exocytosis 2)
- PTK2 (protein tyrosine kinase 2)
- PTPN12 (protein tyrosine phosphatase non-receptor type 12)
- POTEF (POTE ankyrin domain family member F)
- PDE10A (phosphodiesterase 10A)
- STC1 (stanniocalcin 1)
- KCNMA1 (potassium calcium-activated channel subfamily M alpha 1)
- RERE (arginine-glutamic acid dipeptide repeats)
- CDK17 (cyclin dependent kinase 17)
- TPM3 (tropomyosin 3)
- FNDC3B (fibronectin type III domain containing 3B)
- MAP3K20 (mitogen-activated protein kinase kinase kinase 20)
- IGF1R (insulin like growth factor 1 receptor)
- MMP12 (matrix metallopeptidase 12)
- TAS2R14 (taste 2 receptor member 14)
- PYGL (glycogen phosphorylase L)
- BABAM2 (BRISC and BRCA1 A complex member 2)
- WWTR1 (WW domain containing transcription regulator 1)
- EEF1A1 (eukaryotic translation elongation factor 1 alpha 1)
- SLC4A7 (solute carrier family 4 member 7)
- PDLIM5 (PDZ and LIM domain 5)
- CSNK1A1 (casein kinase 1 alpha 1)
- HERC4 (HECT and RLD domain containing E3 ubiquitin protein ligase 4)
- SFPQ (splicing factor proline and glutamine rich)
- DSPP (dentin sialophosphoprotein)
- SHANK2 (SH3 and multiple ankyrin repeat domains 2)
- TFPI (tissue factor pathway inhibitor)
- PRKCE (protein kinase C epsilon)
- ATP2C1 (ATPase secretory pathway Ca2+ transporting 1)
- ACTR3 (actin related protein 3)
- HNRNPA3 (heterogeneous nuclear ribonucleoprotein A3)
- XPO1 (exportin 1)
- EML4 (EMAP like 4)
- MYOF (myoferlin)
- ASAP1 (ArfGAP with SH3 domain, ankyrin repeat and PH domain 1)
- PDE4D (phosphodiesterase 4D)
- ITSN1 (intersectin 1)
- ACTN1 (actinin alpha 1)
- ITGA2 (integrin subunit alpha 2)
- SRSF4 (serine and arginine rich splicing factor 4)
- R3HDM2 (R3H domain containing 2)
- YAP1 (Yes1 associated transcriptional regulator)
- ANKRD36 (ankyrin repeat domain 36)
- EIF4G3 (eukaryotic translation initiation factor 4 gamma 3)
- VMP1 (vacuole membrane protein 1)
- CTNNA1 (catenin alpha 1)
- ATP13A3 (ATPase 13A3)
- PTPRN2 (protein tyrosine phosphatase receptor type N2)
- KCNQ5 (potassium voltage-gated channel subfamily Q member 5)
- DST (dystonin)
- CSGALNACT1 (chondroitin sulfate N-acetylgalactosaminyltransferase 1)
- NCOA7 (nuclear receptor coactivator 7)
- KLF7 (KLF transcription factor 7)
- KPNA4 (karyopherin subunit alpha 4)
- USP9X (ubiquitin specific peptidase 9 X-linked)
- RYR3 (ryanodine receptor 3)
- EIF2AK2 (eukaryotic translation initiation factor 2 alpha kinase 2)
- PARP14 (poly(ADP-ribose) polymerase family member 14)
- PNPT1 (polyribonucleotide nucleotidyltransferase 1)
- TIAM1 (TIAM Rac1 associated GEF 1)
- UBR5 (ubiquitin protein ligase E3 component n-recognin 5)
- CACNA2D1 (calcium voltage-gated channel auxiliary subunit alpha2delta 1)

Decreased expression (100):
- GAPDH (glyceraldehyde-3-phosphate dehydrogenase)
- TFPI2 (tissue factor pathway inhibitor 2)
- TMSB10 (thymosin beta 10)
- HSP90B1 (heat shock protein 90 beta family member 1)
- HSPA5 (heat shock protein family A (Hsp70) member 5)
- PTMA (prothymosin alpha)
- EGR1 (early growth response 1)
- RPLP1 (ribosomal protein lateral stalk subunit P1)
- RPS8 (ribosomal protein S8)
- RPL35A (ribosomal protein L35a)
- RPL37A (ribosomal protein L37a)
- YBX1 (Y-box binding protein 1)
- RPS21 (ribosomal protein S21)
- RPL12 (ribosomal protein L12)
- EEF2 (eukaryotic translation elongation factor 2)
- RPS29 (ribosomal protein S29)
- RPL26 (ribosomal protein L26)
- RPL5 (ribosomal protein L5)
- RPS15 (ribosomal protein S15)
- RPS3 (ribosomal protein S3)
- RPL23 (ribosomal protein L23)
- RPS27 (ribosomal protein S27)
- VIM (vimentin)
- POLR2A (RNA polymerase II subunit A)
- RPL37 (ribosomal protein L37)
- RPLP2 (ribosomal protein lateral stalk subunit P2)
- RPS10 (ribosomal protein S10)
- RPS19 (ribosomal protein S19)
- RPL32 (ribosomal protein L32)
- RPL19 (ribosomal protein L19)
- RPL8 (ribosomal protein L8)
- RPLP0 (ribosomal protein lateral stalk subunit P0)
- MYL12B (myosin light chain 12B)
- FTL (ferritin light chain)
- PABPC1 (poly(A) binding protein cytoplasmic 1)
- RPL36 (ribosomal protein L36)
- EIF4A1 (eukaryotic translation initiation factor 4A1)
- ACTG1 (actin gamma 1)
- PFN1 (profilin 1)
- RPS6 (ribosomal protein S6)
- RPL34 (ribosomal protein L34)
- RPL38 (ribosomal protein L38)
- RPL28 (ribosomal protein L28)
- RPL11 (ribosomal protein L11)
- EIF1 (eukaryotic translation initiation factor 1)
- RPL31 (ribosomal protein L31)
- TPI1 (triosephosphate isomerase 1)
- HSP90AA1 (heat shock protein 90 alpha family class A member 1)
- GSTP1 (glutathione S-transferase pi 1)
- CALM2 (calmodulin 2)
- RPS27A (ribosomal protein S27a)
- RPL13A (ribosomal protein L13a)
- RPS25 (ribosomal protein S25)
- TAX1BP1 (Tax1 binding protein 1)
- SEPTIN7 (septin 7)
- RPS13 (ribosomal protein S13)
- RPS4X (ribosomal protein S4 X-linked)
- RPL9 (ribosomal protein L9)
- RPS20 (ribosomal protein S20)
- RPL27 (ribosomal protein L27)
- NAP1L1 (nucleosome assembly protein 1 like 1)
- GOLGA4 (golgin A4)
- TPM2 (tropomyosin 2)
- RPL35 (ribosomal protein L35)
- RPL17-C18orf32 (RPL17-C18orf32 readthrough)
- ATP1B3 (ATPase Na+/K+ transporting subunit beta 3)
- HMGA1 (high mobility group AT-hook 1)
- RPS14 (ribosomal protein S14)
- TPT1 (tumor protein, translationally-controlled 1)
- ATP5F1E (ATP synthase F1 subunit epsilon)
- MT2A (metallothionein 2A)
- RPS16 (ribosomal protein S16)
- GNAS (GNAS complex locus)
- EIF5B (eukaryotic translation initiation factor 5B)
- BRD2 (bromodomain containing 2)
- S100A11 (S100 calcium binding protein A11)
- MAP1LC3B (microtubule associated protein 1 light chain 3 beta)
- DEK (DEK proto-oncogene)
- MAP3K2 (mitogen-activated protein kinase kinase kinase 2)
- LOC112694756 (uncharaterized LOC112694756)
- LMAN1 (lectin, mannose binding 1)
- RPS23 (ribosomal protein S23)
- FUS (FUS DNA/RNA binding protein)
- RPS17 (ribosomal protein S17)
- OAZ1 (ornithine decarboxylase antizyme 1)
- LDHB (lactate dehydrogenase B)
- UBB (ubiquitin B)
- RPS24 (ribosomal protein S24)
- RACK1 (receptor for activated C kinase 1)
- PKM (pyruvate kinase M1/2)
- EEF1G (eukaryotic translation elongation factor 1 gamma)
- CAMKMT (calmodulin-lysine N-methyltransferase)
- RPS2 (ribosomal protein S2)
- BSG (basigin (Ok blood group))
- GARS1 (glycyl-tRNA synthetase 1)
- NUCKS1 (nuclear casein kinase and cyclin dependent kinase substrate 1)
- RPL30 (ribosomal protein L30)
- RPL7A (ribosomal protein L7a)
- RPL18 (ribosomal protein L18)
- PSMA7 (proteasome 20S subunit alpha 7)

Set: Darolutamide_NCI-H23
Darolutamide perturbation in NCI-H23 cell line (Tahoe Therapeutics)
